Organism: Homo sapiens
Source: Harmonizome dataset Tahoe Therapeutics Tahoe 100M Perturbation Atlas
Set type: drug perturbation
Association: gene-drug perturbation associations by differential expression of gene following drug perturbation
Measurement: gene expression by RNA-seq

Increased expression (100):
FNDC3B, LSAMP, HSP90AB1, GBE1, HSPA5, SREBF2, GOLGA4, FN1, CSDE1, KMT2E, SPAG9, NPM1, NAMPT, IL1RAP, GNAI3, CHD1, SEC24A, SPTBN1, CLINT1, ARHGAP5, HSP90B1, PPFIA1, CXCL8, VMP1, ELL2,
CANX, RABGEF1, ARL6IP1, ABI1, AKAP12, INPP5F, OGA, CLIP4, PTPN12, HNRNPU, CDK19, PPFIBP1, COPA, PTTG1IP, BRWD3, WDR45B, PJA2, BACE2, FLNA, RPS3, NGLY1, HMGB2, BZW1, CTNNB1, SERPINE2,
EIF3A, IGF2BP2, YWHAZ, ATP13A3, SRP54, BHLHE40, WAC, ATP2C1, TMF1, SLC39A11, FMNL2, SCD, TRIQK, RNF145, DHX36, CREBRF, FAM13A, YEATS2, ZNF292, FAM13B, RBPJ, AFDN, RB1CC1, ARIH1, TNKS,
KPNB1, RAB7A, UBA6, MARK3, JMJD1C, PPP1R15A, ZNF654, BTAF1, ASXL1, IQGAP1, STK4, OGT, KAZN, EIF4H, KDM5B, NCKAP1, PNPLA8, MXI1, PLOD2, STRN3, PFKFB4, KIF5B, UBR4, MMAB, AFF4

Decreased expression (100):
- GAPDH (glyceraldehyde-3-phosphate dehydrogenase)
- NLGN1 (neuroligin 1)
- CCND1 (cyclin D1)
- TMSB10 (thymosin beta 10)
- HSP90AA1 (heat shock protein 90 alpha family class A member 1)
- SERPINA3 (serpin family A member 3)
- POTEF (POTE ankyrin domain family member F)
- MT2A (metallothionein 2A)
- RPL35A (ribosomal protein L35a)
- RPS6 (ribosomal protein S6)
- RPS23 (ribosomal protein S23)
- ACTG1 (actin gamma 1)
- PKM (pyruvate kinase M1/2)
- APOD (apolipoprotein D)
- PARP14 (poly(ADP-ribose) polymerase family member 14)
- TM4SF1 (transmembrane 4 L six family member 1)
- HLA-B (major histocompatibility complex, class I, B)
- IFI6 (interferon alpha inducible protein 6)
- RPLP1 (ribosomal protein lateral stalk subunit P1)
- S100A10 (S100 calcium binding protein A10)
- RPS19 (ribosomal protein S19)
- RPL38 (ribosomal protein L38)
- PDE4D (phosphodiesterase 4D)
- B2M (beta-2-microglobulin)
- ZBTB20 (zinc finger and BTB domain containing 20)
- RPLP2 (ribosomal protein lateral stalk subunit P2)
- PGK1 (phosphoglycerate kinase 1)
- RPL34 (ribosomal protein L34)
- NRG3 (neuregulin 3)
- CENPF (centromere protein F)
- CD44 (CD44 molecule (IN blood group))
- PTPRG (protein tyrosine phosphatase receptor type G)
- RPL31 (ribosomal protein L31)
- RPL23 (ribosomal protein L23)
- BPTF (bromodomain PHD finger transcription factor)
- CDK6 (cyclin dependent kinase 6)
- NDRG1 (N-myc downstream regulated 1)
- RPS11 (ribosomal protein S11)
- AGAP1 (ArfGAP with GTPase domain, ankyrin repeat and PH domain 1)
- RPL19 (ribosomal protein L19)
- IFIH1 (interferon induced with helicase C domain 1)
- EIF2AK2 (eukaryotic translation initiation factor 2 alpha kinase 2)
- IFIT3 (interferon induced protein with tetratricopeptide repeats 3)
- TOB2 (transducer of ERBB2, 2)
- VDAC1 (voltage dependent anion channel 1)
- MAP1LC3B (microtubule associated protein 1 light chain 3 beta)
- PHLDA1 (pleckstrin homology like domain family A member 1)
- S100A9 (S100 calcium binding protein A9)
- RPS8 (ribosomal protein S8)
- ABL2 (ABL proto-oncogene 2, non-receptor tyrosine kinase)
- RPS29 (ribosomal protein S29)
- SP100 (SP100 nuclear body protein)
- FRMD4A (FERM domain containing 4A)
- MARCKS (myristoylated alanine rich protein kinase C substrate)
- RPS13 (ribosomal protein S13)
- CALM2 (calmodulin 2)
- RNF213 (ring finger protein 213)
- ASAP1 (ArfGAP with SH3 domain, ankyrin repeat and PH domain 1)
- RPS15 (ribosomal protein S15)
- RPS21 (ribosomal protein S21)
- WWTR1 (WW domain containing transcription regulator 1)
- DEK (DEK proto-oncogene)
- IFITM3 (interferon induced transmembrane protein 3)
- RHOBTB3 (Rho related BTB domain containing 3)
- COMMD10 (COMM domain containing 10)
- IFI44L (interferon induced protein 44 like)
- RAD51B (RAD51 paralog B)
- RPS14 (ribosomal protein S14)
- HNRNPA2B1 (heterogeneous nuclear ribonucleoprotein A2/B1)
- ATXN1 (ataxin 1)
- FOXP1 (forkhead box P1)
- HMGA1 (high mobility group AT-hook 1)
- RPS10 (ribosomal protein S10)
- RPS4X (ribosomal protein S4 X-linked)
- RPL28 (ribosomal protein L28)
- NAV2 (neuron navigator 2)
- ACTN4 (actinin alpha 4)
- CD63 (CD63 molecule)
- RPL27 (ribosomal protein L27)
- ASTN2 (astrotactin 2)
- AUTS2 (activator of transcription and developmental regulator AUTS2)
- RUNX1 (RUNX family transcription factor 1)
- RPS5 (ribosomal protein S5)
- TPI1 (triosephosphate isomerase 1)
- EIF4G3 (eukaryotic translation initiation factor 4 gamma 3)
- PITPNC1 (phosphatidylinositol transfer protein cytoplasmic 1)
- TXNRD1 (thioredoxin reductase 1)
- CTSD (cathepsin D)
- EIF1 (eukaryotic translation initiation factor 1)
- RPL32 (ribosomal protein L32)
- EFNA5 (ephrin A5)
- DPP6 (dipeptidyl peptidase like 6)
- IFI16 (interferon gamma inducible protein 16)
- LGALS3BP (galectin 3 binding protein)
- RIGI (RNA sensor RIG-I)
- RPS20 (ribosomal protein S20)
- WARS1 (tryptophanyl-tRNA synthetase 1)
- RPL9 (ribosomal protein L9)
- CYB5R3 (cytochrome b5 reductase 3)
- DDX5 (DEAD-box helicase 5)

Gene set: Canagliflozin (hemihydrate)_SK-MEL-2
Canagliflozin (hemihydrate) perturbation in SK-MEL-2 cell line (Tahoe Therapeutics)
